Organism: Homo sapiens
Source: Harmonizome dataset Carcinogenome Chemical Perturbation Carcinogenicity Signatures
Set type: small molecule perturbation
Association: gene-small molecule perturbation associations by differential expression of gene following small molecule perturbation
Measurement: gene expression by L1000 assay

Increased expression (8):
- SUV39H1 (SUV39H1 histone lysine methyltransferase)
- EPHB2 (EPH receptor B2)
- CXCR4 (C-X-C motif chemokine receptor 4)
- FPGS (folylpolyglutamate synthase)
- DCUN1D4 (defective in cullin neddylation 1 domain containing 4)
- TNIP1 (TNFAIP3 interacting protein 1)
- AKT1 (AKT serine/threonine kinase 1)
- PZP (PZP alpha-2-macroglobulin like)

Decreased expression (12):
STUB1, HSD17B11, ADH5, CRK, SLC35F2, HEATR1, POLR2I, CXADR, PDLIM1, CDC42SE1, EIF3G, APOH

Set: CRCGN015_HEPG2_48H:K03
2,4-dichlorophenol 11.03 um perturbation at 48 h in HEPG2 (Carcinogenome)
